Gene set: SUGT1P-ASO_G0226823_08-DEGs
Species: Homo sapiens
Database: Enrichr library FANTOM6 lncRNA KD DEGs
Set type: genes differentially expressed after knockdown, knockout, mutation or overexpression of the named gene
Resource: https://fantom.gsc.riken.jp/6/

Down-regulated or lower (37):
- ABCC4 (ATP binding cassette subfamily C member 4 (PEL blood group))
- CCDC82 (coiled-coil domain containing 82)
- CEMIP2 (cell migration inducing hyaluronidase 2)
- CENATAC (centrosomal AT-AC splicing factor)
- CMTM7 (CKLF like MARVEL transmembrane domain containing 7)
- COL11A1 (collagen type XI alpha 1 chain)
- CPPED1 (calcineurin like phosphoesterase domain containing 1)
- CRTC1 (CREB regulated transcription coactivator 1)
- CRTC2 (CREB regulated transcription coactivator 2)
- CTSZ (cathepsin Z)
- EPG5 (ectopic P-granules 5 autophagy tethering factor)
- FBXO25 (F-box protein 25)
- FTX (FTX transcript, XIST regulator)
- GABBR1 (gamma-aminobutyric acid type B receptor subunit 1)
- GSTO1 (glutathione S-transferase omega 1)
- HIF1AN (hypoxia inducible factor 1 subunit alpha inhibitor)
- JMJD1C (jumonji domain containing 1C)
- LARP4B (La ribonucleoprotein 4B)
- LIMCH1 (LIM and calponin homology domains 1)
- LNPEP (leucyl and cystinyl aminopeptidase)
- MBOAT2 (membrane bound glycerophospholipid O-acyltransferase 2)
- MMGT1 (membrane magnesium transporter 1)
- NCOA7 (nuclear receptor coactivator 7)
- NLGN4Y (neuroligin 4 Y-linked)
- NT5C2 (5'-nucleotidase, cytosolic II)
- PHKB (phosphorylase kinase regulatory subunit beta)
- RAB11FIP3 (RAB11 family interacting protein 3)
- RORA (RAR related orphan receptor A)
- RUNDC1 (RUN domain containing 1)
- SIRAL2 (SIR2 antiphage like 2)
- SLC71A3P (solute carrier family 71 member 3, pseudogene)
- SNX24 (sorting nexin 24)
- STX18 (syntaxin 18)
- TAFA5 (TAFA chemokine like family member 5)
- UTRN (utrophin)
- VPS35L (VPS35 endosomal protein sorting factor like)
- ZNF239 (zinc finger protein 239)
